Organism: Homo sapiens
Source: Enrichr library LINCS L1000 Chem Pert
Set type: genes differentially expressed after treatment with a drug or compound
Resource: https://clue.io/

Up-regulated or higher (81):
- AAK1 (AP2 associated kinase 1)
- ACTN1 (actinin alpha 1)
- AKR1C1 (aldo-keto reductase family 1 member C1)
- AKR1C2 (aldo-keto reductase family 1 member C2)
- AREG (amphiregulin)
- ARHGEF2 (Rho/Rac guanine nucleotide exchange factor 2)
- ASNS (asparagine synthetase (glutamine-hydrolyzing))
- ASS1 (argininosuccinate synthase 1)
- ATF3 (activating transcription factor 3)
- BIRC3 (baculoviral IAP repeat containing 3)
- CAPN2 (calpain 2)
- CD55 (CD55 molecule (Cromer blood group))
- CDC42BPA (CDC42 binding protein kinase alpha)
- CEBPD (CCAAT enhancer binding protein delta)
- CHN1 (chimerin 1)
- COL11A1 (collagen type XI alpha 1 chain)
- CSTA (cystatin A)
- CTSL (cathepsin L)
- CXCL2 (C-X-C motif chemokine ligand 2)
- CXCL8 (C-X-C motif chemokine ligand 8)
- CYB561 (cytochrome b561)
- CYP1B1 (cytochrome P450 family 1 subfamily B member 1)
- DDIT4 (DNA damage inducible transcript 4)
- EPAS1 (endothelial PAS domain protein 1)
- FOSL1 (FOS like 1, AP-1 transcription factor subunit)
- GPX2 (glutathione peroxidase 2)
- GREM1 (gremlin 1, DAN family BMP antagonist)
- HTATIP2 (HIV-1 Tat interactive protein 2)
- ICAM1 (intercellular adhesion molecule 1)
- IL7R (interleukin 7 receptor)
- ITGA5 (integrin subunit alpha 5)
- JAG1 (jagged canonical Notch ligand 1)
- JUN (Jun proto-oncogene, AP-1 transcription factor subunit)
- KLF4 (KLF transcription factor 4)
- KLHL24 (kelch like family member 24)
- LAMB3 (laminin subunit beta 3)
- LAMC2 (laminin subunit gamma 2)
- LPP (LIM domain containing preferred translocation partner in lipoma)
- LRP10 (LDL receptor related protein 10)
- LRRFIP1 (LRR binding FLII interacting protein 1)
- LTBR (lymphotoxin beta receptor)
- MAFF (MAF bZIP transcription factor F)
- MAOA (monoamine oxidase A)
- MAP1B (microtubule associated protein 1B)
- MVP (major vault protein)
- NCF2 (neutrophil cytosolic factor 2)
- NFKBIA (NFKB inhibitor alpha)
- NIBAN1 (niban apoptosis regulator 1)
- NOS3 (nitric oxide synthase 3)
- NUPR1 (nuclear protein 1, transcriptional regulator)
- OPTN (optineurin)
- PALLD (palladin, cytoskeletal associated protein)
- PDLIM5 (PDZ and LIM domain 5)
- PIR (pirin)
- PLAUR (plasminogen activator, urokinase receptor)
- PRAME (PRAME nuclear receptor transcriptional regulator)
- PTX3 (pentraxin 3)
- RBMS1 (RNA binding motif single stranded interacting protein 1)
- RCN1 (reticulocalbin 1)
- RELB (RELB proto-oncogene, NF-kB subunit)
- RRAGC (Ras related GTP binding C)
- S100P (S100 calcium binding protein P)
- SATB2 (SATB homeobox 2)
- SCPEP1 (serine carboxypeptidase 1)
- SFN (stratifin)
- SLC2A6 (solute carrier family 2 member 6)
- SLC7A1 (solute carrier family 7 member 1)
- SLC7A11 (solute carrier family 7 member 11)
- SOD2 (superoxide dismutase 2)
- SOX4 (SRY-box transcription factor 4)
- SQSTM1 (sequestosome 1)
- TNFAIP3 (TNF alpha induced protein 3)
- TNIP1 (TNFAIP3 interacting protein 1)
- TP53I3 (tumor protein p53 inducible protein 3)
- TRIB3 (tribbles pseudokinase 3)
- TRIM16 (tripartite motif containing 16)
- TUBB6 (tubulin beta 6 class V)
- TXNRD1 (thioredoxin reductase 1)
- UGDH (UDP-glucose 6-dehydrogenase)
- VAT1 (vesicle amine transport 1)
- YPEL5 (yippee like 5)

Down-regulated or lower (83):
- CENPU (centromere protein U)
- PLK1 (polo like kinase 1)
- TMEM14A (transmembrane protein 14A)
- SERPINA6 (serpin family A member 6)
- DHCR24 (24-dehydrocholesterol reductase)
- TSPAN13 (tetraspanin 13)
- MYCBP (MYC binding protein)
- GGH (gamma-glutamyl hydrolase)
- GJA1 (gap junction protein alpha 1)
- C2CD5 (C2 calcium dependent domain containing 5)
- NR2F1 (nuclear receptor subfamily 2 group F member 1)
- STMN1 (stathmin 1)
- COL1A2 (collagen type I alpha 2 chain)
- DLK1 (delta like non-canonical Notch ligand 1)
- AZGP1 (alpha-2-glycoprotein 1, zinc-binding)
- KIF20A (kinesin family member 20A)
- VRK1 (VRK serine/threonine kinase 1)
- RPA3 (replication protein A3)
- COL3A1 (collagen type III alpha 1 chain)
- MAD2L1 (mitotic arrest deficient 2 like 1)
- CENPA (centromere protein A)
- SNRPG (small nuclear ribonucleoprotein polypeptide G)
- H2AX (H2A.X variant histone)
- AURKA (aurora kinase A)
- FASN (fatty acid synthase)
- PCLAF (PCNA clamp associated factor)
- COL1A1 (collagen type I alpha 1 chain)
- SPRY1 (sprouty RTK signaling antagonist 1)
- CLU (clusterin)
- BIRC5 (baculoviral IAP repeat containing 5)
- MCM5 (minichromosome maintenance complex component 5)
- RBX1 (ring-box 1)
- SIVA1 (SIVA1 apoptosis inducing factor)
- TYMS (thymidylate synthetase)
- TSPAN6 (tetraspanin 6)
- CCNF (cyclin F)
- CCNA2 (cyclin A2)
- CFH (complement factor H)
- CDKN3 (cyclin dependent kinase inhibitor 3)
- FABP5 (fatty acid binding protein 5)
- ZWINT (ZW10 interacting kinetochore protein)
- ICAM3 (intercellular adhesion molecule 3)
- CFI (complement factor I)
- YWHAE (tyrosine 3-monooxygenase/tryptophan 5-monooxygenase activation protein epsilon)
- POLE2 (DNA polymerase epsilon 2, accessory subunit)
- SERPINA7 (serpin family A member 7)
- SKIC8 (SKI8 subunit of superkiller complex)
- CHEK2 (checkpoint kinase 2)
- PSMA2 (proteasome 20S subunit alpha 2)
- TOP2A (DNA topoisomerase II alpha)
- FGFR3 (fibroblast growth factor receptor 3)
- GINS1 (GINS complex subunit 1)
- IFITM1 (interferon induced transmembrane protein 1)
- AK4 (adenylate kinase 4)
- BEX1 (brain expressed X-linked 1)
- UGT2B28 (UDP glucuronosyltransferase family 2 member B28)
- NREP (neuronal regeneration related protein)
- SLC37A4 (solute carrier family 37 member 4)
- ABCD3 (ATP binding cassette subfamily D member 3)
- NDUFB6 (NADH:ubiquinone oxidoreductase subunit B6)
- SLPI (secretory leukocyte peptidase inhibitor)
- JCHAIN (joining chain of multimeric IgA and IgM)
- AGPAT5 (1-acylglycerol-3-phosphate O-acyltransferase 5)
- MCM2 (minichromosome maintenance complex component 2)
- UBE2C (ubiquitin conjugating enzyme E2 C)
- CDC42 (cell division cycle 42)
- CYBA (cytochrome b-245 alpha chain)
- PCNA (proliferating cell nuclear antigen)
- SPINK5 (serine peptidase inhibitor Kazal type 5)
- RELN (reelin)
- PTTG1 (PTTG1 regulator of sister chromatid separation, securin)
- NANOG (Nanog homeobox)
- RBP1 (retinol binding protein 1)
- MCM3 (minichromosome maintenance complex component 3)
- PRDX4 (peroxiredoxin 4)
- PBK (PDZ binding kinase)
- NLRP2 (NLR family pyrin domain containing 2)
- CDK1 (cyclin dependent kinase 1)
- BMP4 (bone morphogenetic protein 4)
- GINS2 (GINS complex subunit 2)
- LUM (lumican)
- DLGAP5 (DLG associated protein 5)
- TK1 (thymidine kinase 1)

Gene list: LJP005 HEPG2 24H-nilotinib-10
